# spiperone-1559

Organism: Homo sapiens
Source: Harmonizome dataset CMAP Signatures of Differentially Expressed Genes for Small Molecules
Set type: small molecule perturbation
Association: gene-small molecule associations by differential expression of gene following small molecule perturbation
Measurement: gene expression by microarray

Increased expression (100):
ADD2, ADM2, APBA2, ARMC7, ARRB2, ARVCF, BCAT1, C2orf68, CD320, CER1, CHST5, CLBA1, CLDN11, CPNE1, DEAF1, DHPS, DIDO1, DPH2, DUSP2, DUSP6, DYRK3, EHD1, EMP1, ETV5, FER1L4,
GALR3, GMEB1, GNB5, GNG3, GTF2H2B, HEG1, IDH3G, INO80D, IPO8, KDM5A, KIZ, KRIT1, LINC00339, LOC202181, MADCAM1, MBD1, MSH3, MTMR3, MYO1C, NCAPH2, NCR2, NDE1, NDRG2, OMG, OVGP1,
P2RX7, PALM, PAM, PAQR6, PECAM1, PIGR, PIK3C2B, PIK3IP1, PKNOX1, PLCD1, POLDIP3, PRRC2B, RAB17, RANBP3, RASGRP2, RECQL4, REEP1, RHOH, RRP1B, SAMM50, SH3BP2, SLC1A7, SLC39A1, SPTBN1, SRSF7,
STAP2, SUGP1, TAF12, TBC1D22A, TFCP2L1, TNFSF9, TNIK, TPST1, TRA, TRAF3IP2, TRIM22, TRMT61A, TUFT1, TXNDC15, UGDH, UNC5B, UNKL, USB1, USF2, USP10, VAC14, WHR1, WWP2, ZNF408, ZNRF4

Decreased expression (100):
A1CF, ABCF3, ABHD3, ADCY7, AP1G1, APOBR, ARB2A, ASAP1, ATG101, ATXN2, BAHD1, BBOF1, BRD7, CAMTA2, CCDC6, CCDC91, CD74, CDT1, CEBPA, CHRNA6, CHST2, CLPX, CLTCL1, CNPY3, COG7,
CST3, CTAGE9, DCPH1, DEF8, DET1, DIP2A, DMXL1, DNAJC3, ECT2, EDAR, EIF4ENIF1, FAM174C, FBRS, FBXL6, FBXO5, FURIN, GIMAP6, GPS2, GSTCD, GTF2F2, HACD3, HRAS, IGFLR1, KRCC1, LYZ,
MAGOHB, MAN2A1, MAPK10, MBIP, MCM9, MICB, MMACHC, MMS19, MPHOSPH8, MYL12B, MYNN, NFS1, NIPA2, NME3, OGDH, OGFRL1, OPHN1, OR1D2, PCF11, PCNX4, PEX2, PPP1R8, PTPRCAP, QTRT2, RAB11FIP5,
RPL23AP32, RPUSD2, RRP1, RRS1, SLC29A2, SLC9A8, SLN, STAU2, STK26, STK39, SYT13, TERT, THAP1, TIAM2, TJP2, TMEM177, TOP2B, TRAPPC11, TTC13, YIPF5, ZBTB24, ZCCHC8, ZDHHC4, ZNF211, ZNF217
